Organism: Mus musculus
Source: Enrichr library RNAseq Automatic GEO Signatures Mouse
Set type: genes differentially expressed between conditions of a GEO RNA-seq study

Up-regulated or higher (250):
Gng7, Plvap, Cplx2, Ptgds, Capza1-ps1, Gm10709, Gm13456, H2bc12, Tac1, Gm2974, Gm13370, Gm20474, Fgfbp1, Slc35d3, Bmp7, Gm4322, Ngef, Zfp963, Phactr1, Rps2-ps10, Matn2, Fam227b, Rnf26rt, Gm6257, Thbd,
Gm3317, Dlg2, Gm3373, Gpx6, Slc6a13, Scrg1, Cfh, Ogn, Homer1, Gm7334, Meis2, Anxa4, Cybrd1, Bspry, Fhit, Chrna2, Trpc4, Slc5a7, Ankrd63, Lamtor3l, Gcnt2, Mfge8, Amd2, Alpk1, Plcb1,
Sult1a1, Supt16, Igf2, Cyp1b1, Gm3411, Fmod, Penk, Clip4, H2bc13, Lrrk2, Gpr141, Cd47, Gm6123, Rgl1, Dclk3, Jcad, Exd1, Hs3st2, Alcam, Gm6969, Gm10240, Cdkn1a, Htr1b, Ighv1-9, Cdk17,
Fn1, Rps3a2, Sema3a, Igkv6-32, AC149090.1, Gm5620, Gm3470, Cyp26b1, Sfrp1, Hspa5, Ccn2, Masp2, Filip1, Rps3a3, Ntrk1, Adi1, Kcnq5, Xbp1, Prelp, Col3a1, Ugt1a6b, Sipa1l1, Gm4924, Pde2a, Rtraf-ps,
Mfap1a, Pla2g4e, Gm3453, Rpl34-ps2, Pde1b, Gnrh1, Pcna-ps2, Caln1, Slc6a12, Tagap, Rpl15-ps2, Rragd, Efnb2, Tifa, Gm8355, Chi3l1, Lox, Eif3j2, Ccdc190, Oprd1, Sv2c, Gas7, Mgp, Gm6685, Gm14567,
Cp, Neurl1a, Tuba1c, Bmp6, Dcn, A2m, Lzts1, GM11518, Tmem87a, Ca13, Tmem181b-ps, Drd2, RP23-9C19.1, Slc22a6, Serpina9, Serpina3n, Gsr, Me3, Kcnip2, Serpina1b, Spcs3, Prg4, Gpr88, Pdk4, Lhx8,
Ddr2, Mctp1, Chtf8, Slc6a20a, Serpina1c, Foxo1, Rpl34-ps1, Pde10a, Lix1, Mn1, Dgkb, BC049715, Rin1, Adora2a, Rpl3-ps1, Lhx6, Ifnar1, Fam32a, Foxm1, Heatr3, Kirrel2, Gm3383, Ighv3-6, Mrgprf, Mns1,
Gm10340, Rasd2, C1ql2, Chat, Bnip5, Myo5b, Rps7-ps3, Gbx1, Hcar1, Gm5815, Pdzd2, Pbx3, Emp1, Poldip3, RP24-229E19.1, Gm7887, Clec12a, Gm10163, Ccdc194, Clec3b, Gm14150, Drd1, Tmem181c-ps, Zfp960, Lrp13,
Bgn, Gm3194, Krt9, Cdh1, Tdg-ps, Arpp19, AI429214, Myof, Mxra8, Arpp21, Gm3558, Gm8797, F13a1, Slc7a11, Gzmk, Cpne5, Tcp11l1, Card10, Pde1a, Bcl11b, Gm14292, Chst15, Ubiad1, Ppp1r1b, Gpr15,
Abca9, Ppp1r3b, Mkks, Rarb, Pik3r3, Gpr6, Bricd5, Rpl15-ps6, Itih2, Akap5, Ano3, Sowaha, Igkv14-111, Neto1, Gm10406, Foxc2, Galnt11, Nupr1, Kcnn2, Gm18367, Prxl2c, Tdg-ps2, Mpzl2, Magt1, Rgs9

Down-regulated or lower (250):
Ccl28 Rps7 Kcnip3 Zfp933 Vash2 Ggt7 Rab37 Plekhd1 Plekhg1 Adamtsl1 Tuba1b Cntn6 Gm43941 Gm42642 Zfas1 Maob Slc5a5 Rnf112 Tdg Rgs5 5031439G07Rik Zfp738 Cacna2d4 Adgrb1 Rpl3
Bex1 2010315B03Rik Slc7a8 Vipr2 Muc3a Nrap Itfg2 Gpc1 Rgs16 Gpatch1 Hpgd Hspa8 Klhdc9 Cd59a Mfap1b Tsc22d3 Mcmdc2 Ninj2 Hdhd2 Arrdc2 Gm2956 Copa Dnah7c Kcnk4 Spon1
Phldb1 Reep2 Eps8l1 Slc22a15 Deaf1 Wnt3 Tbc1d4 Lims2 Cirbp Pts Rsph3b Slc35a5 Bfsp2 Fezf1 Rpl29 Etfrf1 Tfrc Bex2 Lhfpl3 Slc29a1 Arl4c Abhd12b Zfp429 Dusp26 Hsd11b1
Fcrl2 Pop4 Ackr1 Pcna Gstm6 Sack1c Gm3667 Cisd2 Rint1 Rsl1 Lef1 Alox8 Slc6a7 1700010I14Rik Poc1a Sfrp5 Gm7361 Or10ad1 Gstt3 Gm2237 Fzd6 Adhfe1 Zmat4 Fam177a Sbsn
Cfap20dc Cbln1 Etnk2 Rit2 Napepld Tnnt1 Capn11 Zfp982 Bex4 Kcnj9 Dnah7b LHFP Snx31 Iyd Slc7a5 Ell3 Hcrt Rpl34 Sugct Shtn1 Slc41a3 L3hypdh Gm3005 Fbxo44 Csta2
Arsg Abhd10 Cntn4 Ccdc136 Tmem63a Srp54b Ntng1 H2-Q2 Slc2a5 Zfp385c Cyp2d22 Tgm7 Styxl2 Rasip1 Slco2a1 Creg1 Rpl30 mt-Nd5 Ppm1m Adra1b Rimklb Gckr Hr Gm10654 Sc5d
Grid2ip Insig1 Mcm6 Pkd2l1 Josd2 Galnt9 Ewsr1 Mvd Tex9 Adcyap1 Rpl21 Tmem59l Cyb5r4 Endou Epn3 Cnksr3 Eno1 Kcnc2 Hif3a Snapc1 Synj2 Nrip2 Nxpe4 D830030K20Rik Cryab
Prkcd Tspan11 Krabd5 Megf6 Gabra2 Cthrc1 Cav2 Gm8281 Synpo2 CAAA01180111.1 Ptpn3 Tpra1 Bub1b Jmjd7 Chst8 Dynlt1a Rnf26 Ccdc73 Rec8 Zfp874a Gpr135 Plxdc1 FUT10 Eps8l2 Zfp984
Tnfrsf8 Gpr68 Defb1 Prr18 Zfp236 Gm3468 Nmbr Fus Il33 Rtraf Trim40 Bok Hepacam2 Lgr6 Ivd Mri1 Haus8 Zfp125 4833420G17Rik Tox Adamts4 Miip Ramp3 Gjc1 Sorbs3
Cpne7 Snx22 Hsd17b7 Rsph3a Xylt2 Pdzd7 Fancc Fam177a2 GM10040 Dctd Utp14b RP23-354L15.1 Vit Tagap1 Ramacl Dbi Faap100 Haus2 Srp54a Hjurp Nr2f1 Slc25a34 Trub1 Gm3752 Nat8f5

Gene list: Ventromedial Food Intake Weight GSE98690 1
Study: GSE98690
